Psoromic-Acid
Homo sapiens, Enrichr library LINCS L1000 Chem Pert Consensus Sigs

Set type: genes differentially expressed after treatment with a drug or compound
Resource: https://maayanlab.cloud/sigcom-lincs/#/Download

Up-regulated or higher (244):
ABCC3, ABCG2, ACAT2, ACTA2, ADAMTS1, ADD3, ADH1B, ADIPOQ, ADM, AHNAK2, AK4, AKAP1, AKAP12, AKR1B10, AKR1C3, AKT3, ANGPT1, ANXA5, ARHGDIA, ARL6IP1, ATP10A, ATP1B3, ATP5MC3, ATP6V1D, BDNF,
BEX1, C7, CALD1, CAPN2, CAPNS1, CARMIL1, CCDC85B, CCDC86, CCL19, CCNA2, CCNB1, CCNC, CD200, CD36, CD52, CDA, CDH17, CDH2, CEACAM1, CES2, CHGB, CIDEC, CITED1, CLCA4, CLTB,
COBL, COL4A6, CPEB1, CPS1, CRYBG3, CTSZ, CXADR, CYB561, DDX21, DHDDS, DHRS3, DHRS9, DKK1, DLG5, DSP, DTX4, DUOX2, DYNC1I2, EIF2S3, EIF3A, EIF3G, EIF5, EN1, EPB41L1, ERAP2,
ERGIC3, FABP7, FLNB, FLOT1, FOS, FST, GABRE, GAL, GCNT3, GMDS, GNAI1, GNAS, GNG11, GPRC5A, HACD1, HAT1, HHEX, HNRNPF, HPGD, HSD17B2, HSP90AA1, IDE, IFIT1, IGFBP4, INA,
INHBB, ITGA6, JPT1, KCNN4, KHDRBS3, KRT14, KRT7, LAMB1, LIMCH1, LMCD1, LPL, LRRN3, LUM, MALL, MAMLD1, MAP2K2, MATN2, MBD2, MDFIC, MGP, MRPL18, MRPS16, MXRA5, MYLK, NDUFAB1,
NEFH, NFIB, NHERF1, NIF3L1, NOLC1, NPDC1, NPR3, NPTX2, NR2F1, NRN1, NSF, NTS, NUDT11, NUP85, OAS1, OPHN1, ORC2, OXA1L, PAPPA, PCBP1, PDCD4, PDZRN3, PEBP1, PEG10, PEG3,
PFKP, PGAM1, PHACTR2, PIN1, PITX1, PLA2G2A, PLAAT3, PLAC8, PLEKHJ1, PLIN1, PLIN3, PLK1, PLP1, PLPP1, PLPP3, PLSCR4, PODXL, POLR2E, POLR2I, PON3, PPA1, PROM1, PRSS3, PSMB8, PSMC4,
PSMD8, PTGS2, PTPRM, PTX3, RAB4A, RAC2, RBBP4, RBM34, RBMS1, RBP4, RBPMS, RNF128, RPL10, RPL36AL, RPS26, S100A10, S100B, SAMHD1, SAP30, SCD5, SERPINB5, SFRP1, SLC10A2, SLC47A1, SLCO2A1,
SLIT3, SMAD3, SMARCA1, SOX10, SOX9, SRC, SRM, SRPX, ST18, ST3GAL1, STK39, STMN2, STOM, STUB1, SUV39H1, TBC1D8, TCP11L1, TENT5A, TF, TFF1, TFPI2, TGFBR3, TKT, TM4SF1, TM4SF20,
TM4SF4, TMEM47, TP53I3, TPGS2, TPM4, TRIM29, TUBB, TWIST1, TXNL1, TYRP1, UGP2, UQCRH, VPS28, WDR7, WFDC1, WWC1, ZDHHC11, ZNF423, ZWILCH

Down-regulated or lower (246):
ABCC4, ABL1, ACSM3, AIF1, ALCAM, ALOX5, ALOX5AP, AMPD3, APOBEC3B, ARHGDIB, ARPP19, ARPP21, ASNS, ATP11B, AZU1, BAD, BCAM, BEX3, BGN, BID, BIRC2, BMP2, BNIP3, BPI, BPIFA1,
BZW2, C1R, C5AR1, CA12, CA2, CACNA2D2, CADM1, CAMP, CAPRIN2, CCL20, CCL4, CCL5, CCNB1IP1, CD40, CD58, CD74, CD9, CDK17, CDK6, CEACAM8, CHAC1, CHI3L1, CILP, CKM, CLC,
CLDN3, CLEC5A, CLIC5, CNDP2, COCH, COG2, COL5A2, CPA3, CRABP2, CRISP3, CRYBG1, CSF2RB, CST7, CSTA, CTSG, CXCL1, CXCL6, CXCL8, CYP1B1, DEFA4, DOCK4, EIF1AY, EIF2AK3, ELANE, ENO3,
ENPP4, EPHB2, EPS8L1, ERAP1, EXPH5, FCGR3B, FEM1C, FKBP4, FRY, FXYD3, GATA2, GATM, GNG10, GPATCH2, GPNMB, GPR137B, GRIA2, HAUS3, HBB, HBD, HLA-B, HMGCS2, HOXC10, IFNAR1, IFNGR1,
IFNGR2, IGFBP2, IPO13, ITGAM, JAG1, JCHAIN, KDM3A, KDM5D, KLF13, KLHL24, KRAS, LAMP2, LCN2, LEF1, LIMA1, LRRC17, LY75, LYPD1, MAGEB2, MB, MCCC1, MCL1, MERTK, MFAP2, MICU2,
MLF2, MMP7, MMP9, MS4A3, MSX1, MT1F, MT1G, MT1H, MT1X, MYBPC2, MYL1, MYL12A, NFAT5, NPL, NTRK2, OLFML2B, P2RY14, PDGFC, PDLIM5, PDP1, PDZD8, PF4, PFKM, PIK3CA, PIK3R1,
PLAU, PLEKHA5, PLEKHF1, PLTP, PLXND1, PPBP, PPM1B, PRG2, PRPF4, PRTN3, PRUNE2, PSIP1, PTGDR, PTPRD, PWWP3A, QPCT, RAD51AP1, RECQL, RGCC, RGS2, RGS3, RHOB, RNASE1, RNASE2, RNASE3,
RNF167, RPS4Y1, RTN2, RXRA, S100A13, S100A8, S100P, SCGB1A1, SCGB2A1, SCNN1A, SDC1, SGK1, SGPL1, SH3BGRL, SLC12A2, SLC19A2, SLC24A3, SLC2A5, SLC37A4, SLC7A5, SOCS1, SPOCK1, SPR, SRGN, STAB1,
STK38L, SUCO, SYBU, SYT1, TACSTD2, TAPBPL, TCTA, TFF3, TIPARP, TLR2, TLR4, TM6SF1, TMEM123, TMEM165, TMEM184B, TNFAIP6, TNFRSF21, TNFRSF9, TNNI2, TNNT1, TOPORS, TPBG, TPST2, TRIB1, TRIB3,
TSPAN12, TSPAN15, TTN, TXNIP, TYROBP, UGCG, VCAM1, VEGFA, WASHC4, WDFY3, WDR47, WFDC2, WLS, XCL1, ZBED4, ZFAND6, ZNF12, ZNF124, ZNF267, ZNF468, ZNF586
